Silenced gene: SSB
Species: Homo sapiens
Database: CM4AI KOLF21J CRISPRi Gene Perturbation Atlas, Harmonizome

Up-regulated genes (345):
AARS1, ABCA10, ABCG4, ABHD3, ABI3, ACKR1, ACKR5, ADAM8, ADAM9, ADGRL4, ADRA1A, ADRA1D, AGRN, AGT, AKR1B15, AMOT, ANGPTL7, ANKS6, ANO5, ANPEP, APEX2, APOL4, APOL6, AQP4, AQP9,
ARHGAP15, ASAH2, ASS1, ATAD3C, ATP9A, AVEN, AVIL, B3GALT2, BANP, BARD1, BCO1, BGN, BHLHA9, BHMT, C1orf53, C2CD2L, C2orf66, C8orf89, CABIN1, CAPN11, CASS4, CBR4, CCDC136, CCDC159, CCDC63,
CCDC92, CCR3, CCT8, CD55, CDK3, CEP126, CEP250, CEP295NL, CER1, CFAP91, CH25H, CIMAP2, CLIC5, CLTRN, CNGB3, CR1, CRTAC1, CSPG4, CSRNP1, CST3, CYFIP2, CYP26A1, CYP2A13, CYP2B6, CYP2C18,
CYP2C19, CYSRT1, DAND5, DCAF4L1, DCAF6, DDN, DENND2D, DHRS2, DIABLO, DNAH2, DNAJC18, DOK3, DPY19L1, DUSP15, DUSP9, EBI3, ECI1, EFCAB12, EIF4EBP1, ELANE, ELF4, EML1, EMX1, EN1, ENDOD1,
EPOP, ERGIC2, ESPN, FAM149A, FAM167A, FAM171A1, FAM227A, FAM43A, FAM78A, FBXW4, FCER1G, FCGR3B, FERMT3, FLRT1, FLVCR1, FXYD3, GABRA6, GBA1, GCNT4, GEMIN5, GFRA3, GLYCTK, GPR82, GTF2IRD2B, GTF3C1,
H1-3, H2AC12, H3C13, H4C11, HCK, HELZ2, HES4, HGF, HOGA1, HPS4, HSD17B12, IL2RB, IL4I1, ILRUN, INHBE, IPO5, IQCE, IQSEC1, IQUB, IRGM, ITPRID1, ITSN1, KANK4, KBTBD11, KCP,
KCTD1, KCTD21, KCTD8, KDM7A, KLHDC8A, KLHL33, KMT2A, KNDC1, KPNA7, LAMP3, LGR5, LHX6, LOC124900192, LVRN, LYG1, LYLDT1, LYPD3, LYSMD4, LYST, MAP1B, MAP4K1, MAPK8IP2, MARS1, MAST4, MBD4,
MCF2L, MDK, MEIG1, MEIS1, MGAM, MLIP, MOCOS, MPO, MROH1, MRPL45, MSANTD2, MUSTN1, MYL10, MYLIP, N4BP2L2, NASP, NCAPD3, NDUFAF2, NDUFAF7, NFE2L2, NIM1K, NME5, NPAP1, NPB, NRBF2,
NT5C1A, NTMT2, NTRK1, OBSCN, OCLN, OCSTAMP, OLFML1, OPRK1, OR51T1, OR52N4, OR56A1, OR9H1, OTX1, PABPC1, PANK4, PARVG, PAX7, PCDHA6, PCDHGA1, PCDHGA8, PDCL2, PELI3, PF4, PFKFB1, PID1,
PIGA, PIRT, PLGLB1, PLN, PLP2, PNN, POPDC2, PPP1R26, PPP1R3G, PPP2R5C, PRB2, PRKAG1, PRKG2, PROKR2, PSAT1, PSD2, PSPC1, PSPN, PTGER3, PTOV1, QNG1, R3HDML, RAB11FIP3, RAD51B, RASD1,
RASD2, RBBP6, RBM14, RBM24, RCAN3, RDX, REM2, RGPD8, RNASE1, RNF181, RPS20, RPS6KA2, RUNX3, SAMD5, SCART1, SCML1, SCN8A, SDR42E1, SEPTIN4, SETD4, SETX, SFSWAP, SGK2, SH3RF1, SHBG,
SHISA3, SIAH3, SIM1, SKP1, SKP2, SLC11A1, SLC12A3, SLC16A6, SLC17A7, SLC18B1, SLC24A2, SLC25A45, SLC34A2, SLC4A4, SLC5A12, SLC71A2, SLC7A11, SLC7A14, SLC9D1, SLF1, SNAP91, SNX16, SNX6, SPAAR, SPACDR,
SPDYE11, SPDYE16, SPINK5, SPIRE1, SPPL2B, SPX, STAG1, STC2, SYBU, SYNDIG1L, TAF1B, TAS2R20, TASOR2, TENM2, THEMIS, TLR5, TMEM190, TMEM212, TMEM217, TNFSF13B, TRIM9, TSGA10IP, TSLIG3B, TSNAXIP1, TTBK1,
TTC36, TULP2, TXLNB, UBE2I, UNC13A, VEGFA, VPS35L, VTCN1, VXN, WAC, WDR6, WDR64, WFDC8, WWTR1, XAF1, ZBED4, ZC3H11A, ZNF532, ZPBP, ZSWIM7
